TEAD1
Homo sapiens, Harmonizome dataset LINCS L1000 CMAP CRISPR Knockout Consensus Signatures

TEA domain family member 1 (SV40 transcriptional enhancer factor). This gene encodes a ubiquitous transcriptional enhancer factor that is a member of the TEA/ATTS domain family. This protein directs the transactivation of a wide variety of genes and, in placental cells, also acts as a transcriptional repressor. Mutations in this gene cause Sveinsson's chorioretinal atrophy. Additional transcript variants have been described but their full-length natures have not been experimentally verified. [provided by RefSeq, May 2010] (NCBI Entrez Gene Database, 7003)

Link: https://ncbi.nlm.nih.gov/gene/7003
Set type: gene perturbation
Association: gene-gene associations by differential expression of gene A following perturbation of gene B
Measurement: gene expression by L1000 assay

Increased expression (250):
TNFSF10, CEACAM5, AQP3, IFI27, PDZK1IP1, CASP10, LCN2, MGLL, MX1, S100A9, CRYAB, TACSTD2, DHRS9, PTPRN2, TCN1, IFI44L, SNX11, PFKFB3, TRIP6, MT1X, ZYX, HSPB8, ASS1, GRB7, TMT1A,
CA2, S100A7, CDKN1A, SLPI, IPO13, CARMIL1, HSPA1A, APOD, CSTA, IKZF1, DEFB1, MVP, IL1RN, TUBB2A, S100A11, CEBPA, MT1H, RAB11FIP1, QPRT, IFI6, ATF3, DDX11, SNAP25, HSPA6, SPRR2B,
SASH1, KLK10, TRIM22, MTA1, PCSK5, ACTN4, JPT1, MAST4, H2AC6, SPRR3, INAVA, HIP1R, KRT6A, MINK1, PELI1, ISG15, ITM2C, SIRPA, SFRP1, TGFBR3, MT1HL1, PPL, CXCL14, BEX1, CEACAM7,
JUP, PRKAR2B, ST6GAL1, IFIT3, TGFA, SERPINB3, DAXX, SYNGR3, TPPP3, PYCARD, SERPINB4, STX4, ACADVL, CEACAM6, MDK, ARID4A, CHGB, OPHN1, RBM47, KRT15, GSTP1, MT1G, SPRR1A, IFITM1, PLXNB2,
IRF7, SPRR1B, HEPH, RNF19B, PUF60, GAB2, VSNL1, DHCR24, LAMP5, SPON1, GUCY2C, LY6D, ASXL2, AQP1, S100A8, PGGHG, GCNT3, TSPAN8, MAPK13, BHLHE41, BCL3, SLC67A1, KCNJ16, RNF128, BAMBI,
SERPINB2, PRSS8, MICAL1, IER5, HSPB1, TFPI2, CLCA4, IFIT1, SCPEP1, GALC, XAF1, DSG3, GSTK1, GAREM1, MT1F, SELENOP, RASSF2, MT2A, TSC22D4, KRT13, CLTB, NPIPB3, ELF3, CXCL8, ITIH5,
FLRT3, BTG2, KRT6B, HTATIP2, LAT2, TSPAN1, KLK6, FDXR, RSAD2, KLK11, LYN, EHD3, PLAAT3, TUBA4A, TGM1, OAS1, SLC30A1, BBOX1, SEZ6L2, TRIB2, FXYD3, ATP6V0D1, STUB1, NPY1R, DDAH2,
FSCN1, EPS8L1, CDH6, IRF9, FILIP1L, ZNF185, CRNN, RRAD, PI3, AOC1, MT1E, PRR14, DTX4, MKRN1, MX2, KRT19, STAT6, LYPD3, RTN2, HERC6, CLCA2, IRF4, FAXDC2, UCHL1, S100A14,
DUSP5, RAB9A, SELENBP1, RHBDF1, CRABP2, ARFGEF1, SEC14L1, CPM, RET, HBP1, SMOX, IL17RB, CYP11B2, SPON2, OASL, SERPINA5, MUC4, RGS5, ESYT1, TUFM, CACNA1D, C14orf132, RUNX3, SPINK5, CFB,
TUBB2B, AGTR1, ATP10B, CFD, MISP, AGRN, CCNG2, ISG20, SPATA20, G0S2, LGALS3BP, NPEPL1, PLEK, H2BC5, CCND2, HOPX, SERPINB1, TMEM176B, FRMD4B, SPATS2L, SCNN1A, OAS3, TP53, SCD5, MAP7D1

Decreased expression (250):
GAPDH, RPS5, RAD23B, USP7, TMEM158, ZDHHC6, CD52, ARPP19, MRPS16, DKK1, GSAP, PDGFC, IL13RA2, CHEK2, SLC38A1, DLEU1, ODC1, PDIA3, DPYD, ID1, CD69, TMEM14B, AGPAT5, USP1, GARS1,
NSL1, CPVL, SRD5A1, TIMM22, CD1E, UBE2E3, CCNA2, TMSB15A, DNAJC9, IGFBP1, SLC25A15, INTS6, LOXL2, MAP7, MCTP1, ESD, THAP12, DUT, CXCL9, GANAB, PRKACB, CDCA4, CCDC47, LUM, SNX7,
OIP5, TIPRL, TAF15, GNG10, SPC25, AP1S2, SLC38A4, NEK2, SPOCK1, AURKB, RLIG1, UAP1, DRG1, CPS1, TMEM106B, CPB2, YME1L1, SERPIND1, SULF1, TAGLN2, AMIGO2, ENSA, KIF20A, PPP3CB, NNMT,
EPHA4, PDP1, COPS4, RPS4Y1, AIMP1, F5, PPP2R5C, KCNE4, PCLO, VPS72, ISOC1, DBF4, AGO3, HSD17B6, RPL29, SRSF1, NKX3-1, SMCO4, ANP32E, RDH14, ACSL5, POLE2, RPP30, SOX11, PARPBP,
CLEC2B, SPIN1, CDH13, RAD51, MAD2L1, VCAM1, ANGEL2, PKIA, HMGN4, TRAPPC4, EIF3L, SNRPG, HNRNPH3, RNASEH2B, SETMAR, DLGAP5, PNO1, TATDN2, CDC25C, APOC3, CDC42EP3, GNAO1, GPN3, BCAT1, FASTKD3,
MBL2, ARB2A, FBXO11, CLGN, MCUB, WIF1, COMMD8, TMA16, HMGB2, PRKCA, TMEM38B, RCN2, MRTO4, NUP37, ACTR2, TMEM165, KLHL23, ZWILCH, UBL3, CEP55, PRR16, TFAM, ABHD10, P4HA1, UQCR10,
NUCKS1, C9, PRMT1, CDC6, ELOVL6, MCMBP, SLC37A4, HADHA, RAD51C, MOCS2, DFFA, ENC1, SLC26A2, MRPL9, ICE2, CSRP3, POLE3, OXSM, CDKN3, OSBPL8, TMX1, EPB41L4B, GPR88, CHPT1, DSCC1,
SEC23A, PTER, PBK, ERH, ANXA10, KDELR2, NUDT1, TIMM8A, DACT1, PPP2R1B, TIPIN, MTREX, KRR1, LTA4H, CPD, ANKRD49, MRPL36, MAPK1, AP1AR, RRP15, ZNF22, TRA2B, FASTKD1, TLR4, PRPF4,
ORC5, PUM2, ADGRG6, ANP32A, IARS1, PPP2R3C, CHMP3, DDI2, TKTL1, PLPBP, ATP5MG, CHEK1, TOX, SLC30A5, PHYH, CDK13, THYN1, PRELID3B, RBX1, ANO1, RAD17, IQGAP2, SERPINA7, HACD3, ALCAM,
ACP6, ATF1, CYFIP1, NOC3L, AP2B1, GNG4, ZIC1, ARPP21, AIMP2, RPRD1A, NHS, PDAP1, UBE2D1, FIRRM, FBXO5, TACC3, ARL4A, SERF2, ACTL6A, ATRAID, MRPL35, PLOD2, CRP, KCNG1, PLK4
